Organism: Homo sapiens
Source: Harmonizome dataset Tahoe Therapeutics Tahoe 100M Perturbation Atlas
Set type: drug perturbation
Association: gene-drug perturbation associations by differential expression of gene following drug perturbation
Measurement: gene expression by RNA-seq

Increased expression (100):
- AKAP12 (A-kinase anchoring protein 12)
- MAP4K4 (mitogen-activated protein kinase kinase kinase kinase 4)
- TFPI (tissue factor pathway inhibitor)
- HIVEP2 (HIVEP zinc finger 2)
- GPRC5A (G protein-coupled receptor class C group 5 member A)
- ITGA2 (integrin subunit alpha 2)
- GLCCI1 (glucocorticoid induced 1)
- ARHGAP5 (Rho GTPase activating protein 5)
- DCBLD2 (discoidin, CUB and LCCL domain containing 2)
- PCBP2 (poly(rC) binding protein 2)
- NTN4 (netrin 4)
- MYC (MYC proto-oncogene, bHLH transcription factor)
- APLP2 (amyloid beta precursor like protein 2)
- SIK3 (SIK family kinase 3)
- FNDC3B (fibronectin type III domain containing 3B)
- NHS (NHS actin remodeling regulator)
- STK38L (serine/threonine kinase 38 like)
- SIPA1L1 (signal induced proliferation associated 1 like 1)
- MYH9 (myosin heavy chain 9)
- PPFIBP1 (PPFIB scaffold protein 1)
- CD44 (CD44 molecule (IN blood group))
- ASPH (aspartate beta-hydroxylase)
- VMP1 (vacuole membrane protein 1)
- MYO10 (myosin X)
- IFI44L (interferon induced protein 44 like)
- RFFL (ring finger and FYVE like domain containing E3 ubiquitin protein ligase)
- DST (dystonin)
- LHFPL2 (LHFPL tetraspan subfamily member 2)
- SLC4A7 (solute carrier family 4 member 7)
- TGM2 (transglutaminase 2)
- NAV2 (neuron navigator 2)
- LAMC1 (laminin subunit gamma 1)
- FAM107B (family with sequence similarity 107 member B)
- WWTR1 (WW domain containing transcription regulator 1)
- PMEPA1 (prostate transmembrane protein, androgen induced 1)
- SMAD3 (SMAD family member 3)
- HNRNPA2B1 (heterogeneous nuclear ribonucleoprotein A2/B1)
- KCNMA1 (potassium calcium-activated channel subfamily M alpha 1)
- CTDSP2 (CTD small phosphatase 2)
- OS9 (OS9 endoplasmic reticulum lectin)
- ARHGAP42 (Rho GTPase activating protein 42)
- EIF4G2 (eukaryotic translation initiation factor 4 gamma 2)
- PITPNC1 (phosphatidylinositol transfer protein cytoplasmic 1)
- PALM2AKAP2 (PALM2 and AKAP2 fusion)
- MSN (moesin)
- EPS8 (EGFR pathway substrate 8, signaling adaptor)
- NDRG1 (N-myc downstream regulated 1)
- TAPBP (TAP binding protein)
- KSR1 (kinase suppressor of ras 1)
- CHD1 (chromodomain helicase DNA binding protein 1)
- MAST4 (microtubule associated serine/threonine kinase family member 4)
- ATXN1 (ataxin 1)
- KTN1 (kinectin 1)
- CORO1C (coronin 1C)
- BRD2 (bromodomain containing 2)
- SEPTIN9 (septin 9)
- PDLIM5 (PDZ and LIM domain 5)
- SFTPA2 (surfactant protein A2)
- ZSWIM6 (zinc finger SWIM-type containing 6)
- GLS2 (glutaminase 2)
- INTS6 (integrator complex subunit 6)
- PSME4 (proteasome activator subunit 4)
- IL1R1 (interleukin 1 receptor type 1)
- PRELID2 (PRELI domain containing 2)
- RAPGEF2 (Rap guanine nucleotide exchange factor 2)
- NOTCH2 (notch receptor 2)
- SFPQ (splicing factor proline and glutamine rich)
- DSCAM (DS cell adhesion molecule)
- HSPA8 (heat shock protein family A (Hsp70) member 8)
- ATP2B4 (ATPase plasma membrane Ca2+ transporting 4)
- RPS12 (ribosomal protein S12)
- NR3C1 (nuclear receptor subfamily 3 group C member 1)
- HSP90AB1 (heat shock protein 90 alpha family class B member 1)
- SRRM2 (serine/arginine repetitive matrix 2)
- TOP1 (DNA topoisomerase I)
- PPP1R15A (protein phosphatase 1 regulatory subunit 15A)
- HSP90AA1 (heat shock protein 90 alpha family class A member 1)
- HUWE1 (HECT, UBA and WWE domain containing E3 ubiquitin protein ligase 1)
- MAGI2 (membrane associated guanylate kinase, WW and PDZ domain containing 2)
- ATP2B1 (ATPase plasma membrane Ca2+ transporting 1)
- VEGFA (vascular endothelial growth factor A)
- AADAC (arylacetamide deacetylase)
- RAD51B (RAD51 paralog B)
- EDIL3 (EGF like and discoidin domains 3)
- GAREM1 (GRB2 associated regulator of MAPK1 subtype 1)
- FAM3C (FAM3 metabolism regulating signaling molecule C)
- LAMB1 (laminin subunit beta 1)
- VCL (vinculin)
- HAS2 (hyaluronan synthase 2)
- EPC2 (enhancer of polycomb 2)
- GIGYF2 (GRB10 interacting GYF protein 2)
- BRD4 (bromodomain containing 4)
- EXT1 (exostosin glycosyltransferase 1)
- SOX9 (SRY-box transcription factor 9)
- MAP1B (microtubule associated protein 1B)
- ECE1 (endothelin converting enzyme 1)
- GALNT1 (polypeptide N-acetylgalactosaminyltransferase 1)
- ALCAM (activated leukocyte cell adhesion molecule)
- PCMTD2 (protein-L-isoaspartate (D-aspartate) O-methyltransferase domain containing 2)
- RPS3 (ribosomal protein S3)

Decreased expression (100):
CXCL8, NAMPT, VIM, PDE4D, GAPDH, TFPI2, NRG1, IGFBP3, TMSB10, PTGS2, STC1, FN1, IER3, RPLP1, DPYD, CDH13, ZMYND8, HSP90B1, CAMK1D, CYP1B1, OSMR, LMAN1, MTSS1, USP34, AGAP1,
RABGEF1, RBPJ, ABCA1, ERO1A, MEF2A, SCD, DLG1, BTG1, TMEM165, RAB1A, KDM2A, SERPINE2, FTH1, KDM3A, LOX, ITPR1, EIF1, WSB1, APBB2, CSGALNACT1, P4HB, HSPA5, NPAS2, FTL, NPC1,
ADAMTS6, RHOBTB3, DNER, NCOA7, IL1B, ENOSF1, AOPEP, TPT1, RPS24, PSD3, SEC31A, RUNX2, S100A6, PYGL, EREG, PTMA, PGK1, GNAS, VRK2, RBMS3, CALU, DENND4A, SLC38A1, ANK3, EGR1,
MAP3K5, ETV6, VDAC1, GFPT1, TMTC1, ANXA2, ALDH1A3, MARCHF3, COXFA4L3, TAS2R14, CA12, LRRC8C, FDPS, WDR45B, CP, HMGCS1, SPAG9, ABCA6, ESYT2, INSIG1, KDELR2, GRB10, SOD2, RAB5A, FBN1

Gene set: Goserelin (acetate)_NCI-H1792
Goserelin (acetate) perturbation in NCI-H1792 cell line (Tahoe Therapeutics)
